Gene set: Rps6ka3 KO mouse GSE51034 sample 2517
Species: Mus musculus
Database: Enrichr library Gene Perturbations from GEO
Study: GSE51034
Set type: genes differentially expressed after knockdown, knockout, mutation or overexpression of the named gene
Resource: http://www.ncbi.nlm.nih.gov/geo/

Up-regulated or higher (319):
1700010I14Rik, 1700029M20Rik, 1700031F05Rik, 2310067E19Rik, 9530091C08Rik, A2m, Abcg2, Ablim3, Acp5, Acsl4, Acss3, Acta1, Actc1, Actn2, Adamts12, Adamts14, Adamts3, Adamtsl3, Adcy8, Adgrb3, Adgrd1, Adss1, Afp, Ahsg, Ak1,
Alpk3, Alpl, Amacr, Angpt1, Ank1, Ankrd1, Ano3, Anp32-ps, Antxr2, Apoa1, Apob, Apobec2, Apoh, Arhgef6, Arpp21, Atp10d, Atp1b4, Atp2a1, Atp6v0d2, B3galt2, BC061237, Bche, Bpnt2, Ca3, Ca5b,
Cacna1s, Cacna2d1, Cadm2, Cadm3, Caln1, Cap2, Carmil1, Casq2, Cbln1, Ccdc121rt2, Ccdc141, Ccl28, Cd180, Cdh15, Cdh2, Cfh, Cfhr2, Chic2, Chodl, Chrna1, Chrng, Cilp, Clec12a, Cntn4, Cntn6,
Col11a1, Cox6a2, Cpt1a, Crtac1, Ctla2a, Ctsk, Cubn, Cyp26c1, Dapk2, Dennd4a, Des, Dgkb, Dpy19l1, Edil3, Egr1, Egr2, Eif1ad15, Eno3, Erbb4, F2, F630048H11Rik, F830212C03Rik, Fabp3, Fap, Fat3,
Fgb, Fgf14, Fgf6, Fgg, Fhod3, Fitm1, Gabra2, Gabra3, Gabrb1, Gabrb2, Gabrg3, Galnt13, Galnt5, Gas2, Gc, Gbp7, Gcnt4, Gjd4, Glp1r, Gm10484, Gm10551, Gm10759, Gm12618, Gm4952, Gm5115,
Gpr52, Gpx3, Gria2, Grin3a, H1f1, Hapln1, Hjv, Hoxb2, Hoxc12, Hpse2, Hrc, Htr3a, Htra3, Ibsp, Iffo2, Ifi44, Ifitm5, Il17b, Il1rl2, Itgb1bp2, Itgbl1, Jam2, Kbtbd8, Kcnb2, Kcnj13,
Kcnj3, Kcnma1, Klhl31, Klhl38, Klhl41, Klk1b7-ps, Kng1, Kng2, Krtap5-2, Lce3a, Ldb3, LHFP, Lin7a, Lipi, Lmod3, LOC102634490, LOC435333, Loxl4, Lrfn5, Lrrc4c, Magohb, Malat1, Maob, Mdga2, Mef2c,
Megf10, Mgp, Mir1839, Mir218-1, Mir297b, Mir350, Mir505, Mkx, Mmp9, Mpeg1, Mstn, Mtx2, Musk, Mybpc1, Myf5, Myh1, Myh3, Myh7, Myh8, Myl1, Myl4, Myl6b, Mylk4, Mylpf, Mymk,
Myod1, Myom1, Myom2, Myom3, Myot, Myoz2, Mypn, Naalad2, Ndnf, Neb, Nes, Nexn, Nptx2, Nubpl, Ocstamp, Omd, Or2y3, P2ry10b, Panx3, Pappa2, Pcolce2, Pde1a, Pde3b, Pdlim3, Phex,
Phxr4, Pip5k1b, Pknox2, Plce1, Plcxd3, Ppef1, Ppm1e, Prr32, Prss35, Ptchd1, Ptgfr, Ptgs2, Ptprn, Ptprz1, Ptx4, Pvt1, Pygm, Rab39b, Rbfox1, Rny1, Rttn, Rxrg, Ryr1, S100a9, Satb2,
Scx, Sec16b, Semp2l2b, Sfrp4, Sgcg, Sgms2, Six1, Slc13a5, Slc41a2, Slc5a7, Slc7a11, Slc7a2, Slc8a3, Slc9a2, Slco2a1, Smpd3, Smpx, Smyd1, Snora3, Snora75, Sp7, Mucl2, Srl, Ssc5d, Stfa1,
Synpo2l, Sytl2, Tars1, Tas2r135, Tceal3, Tceal6, Tecrl, Tent5a, Thbs4, Timp1, Tmem119, Tmod1, Tnfrsf11b, Tnfrsf19, Tnmd, Tnnc1, Tnnc2, Tnni1, Tnnt1, Tnnt2, Tnnt3, Tpbpa, Tpm2, Trf, Trim55,
Trim75, Trim9, Ttn, Ttr, Txlnb, Ube2q2, Ucma, Usp51, Usp9y, Vgll2, Vmn2r87, Vstm4, Vtn, Wfdc6a, Zeb2, Zfhx4, Zfp268, Zfp534, Zfpm2

Down-regulated or lower (281):
2610528J11Rik, Aard, Aass, Adamts15, Agtr2, Alb, Aldh3b2, Aldh3b3, Alx4, Ankrd22, Anxa8, Ap1m2, Aqp3, Arhgef19, Ascl1, Bnc1, Barx2, BC051076, BC068157, BC089597, Bcam, Bcl11b, Bnipl, Bpifa1, Bpifb9a,
Bpifb9b, Ca12, Camsap3, Capg, Cbarp, Cblc, Cbr2, Cckar, Ccl21f, Ccnd1, Cd9, Cdc42ep2, Cdh1, Cdhr1, Celsr1, Cers3, Cftr, Chl1, Ckmt1, Cldn1, Cldn4, Cldn6, Cldn8, Clic3, Cmpk2,
Col14a1, Col17a1, Coxfa4l2, Cpm, Crabp2, Creb5, Cryaa, Cryba1, Crybg2, Cryga, Crygd, Cryge, Cxcl14, Cyp2f2, Cyp2t4, Cyp2w1, Dapl1, Dbp, Dhrs3, Dmrt2, Dpt, Dpysl5, Drc1, Dsc2, Dsg1a,
Dsg1b, Dsg3, Dsp, Duoxa1, E330013P04Rik, Ehf, Elf3, Elmod1, Emx2, Erbb3, Ermard, Esrp1, Esrp2, Etnk2, Etv4, Etv5, Ezr, Fads2b, Fermt1, Fgf18, Fgfbp1, Fhdc1, Fndc1, Foxd1, Foxn1,
Foxp2, Gabrp, Gjb3, Gjb6, Gm5478, Gpr15lg, Gpr87, Grhl1, Grhl2, Grhl3, Gsdmc, Gsta4, H3c15, H4c11, Has3, Hemgn, Hr, Hspa2, Hspb1, Idi2, Ifnab, Igsf9b, Il17re, Insyn2b, Itgb4,
Jag2, Jup, Kcne4, Kcnq5, Klf5, Klk10, Klk1b24, Krt1, Krt13, Krt15, Krt19, Krt4, Krt6a, Krt73, Lamb3, Lce1c, Lhfpl1, Lhfpl3, Lmntd2, Lratd1, Ly6d, Ly6g6e, Lypd3, Lypd6b, Fez1,
Mal2, Mall, Mapk13, Mapk4, Marchf9, Marveld3, Masp1, Meis2, Mfap5, Mfsd6, Mgat4a, Mid1, Minar2, Mir130a, Mir134, Mir200b, Mir205, Mir300, Mir369, Mir382, Mir412, Mir496a, Mir541, Mmp13, Mpz,
Mpzl2, Mt2, Myb, Nat8f4, Nefl, Nherf1, Nrarp, Ntn1, Nxnl2, Nxpe2, Ociad2, Otor, Ovol1, Pagr1a, Pcdh20, Phlda1, Pierce1, Pklr, Pkp1, Plekhh3, Pof1b, Pou3f3, Ppl, Ppp1r13l, Prom2,
Prss8, Ptch2, Rab25, Rab27a, Ret, Rhov, Ripk4, Rtl3, Rtn4rl1, Rxfp2, S100a14, S100a16, Sack1b, Sack1h, Scarna17, Scel, Sectm1a, Sectm1b, Sema4a, Sfn, Sfrp5, Shc3, Shh, Sim2, Slc38a3,
Slc67a1, Snora30, Snord116, Snord14e, Snord15a, Snord32a, Snord49b, Snord57, Sox2, Spink5, Spint1, Sprr1a, St14, Stard10, Sult5a1, Suox, Tac1, Tacstd2, Tbx18, Tbx22, Tfap2a, Tgm1, Them5, Tmem150c, Tmem45b,
Tmem54, Tmem79, Tmprss11a, Tmprss11b, Tmprss11d, Tmprss13, Tox3, Tprg1, Trabd2b, Trim29, Tspear, Tubb2b, Ubl5, Upb1, Upk3bl, Uqcrc1, Usp53, Uvssa, Vaultrc5, Vegfd, Vmn1r174, Vsnl1, Vwde, Wnk4, Wnt10a,
Wnt4, Wnt7b, Zfp219, Zfp503, Zfp750, Zpld1
